Gene set: AA-39-BD24_1uM
Species: Homo sapiens
Database: Harmonizome dataset NIBR DRUG-seq U2OS MoA Box Gene Expression Profiles
Description: Dose=1uM, 2-Aminoethoxydiphenylborate, Inositol Triphosphate IP3 Receptor Antagonists;Gap junction modulators targeting ITPR2, ITPR3, ITPR1 (Novartis, 1598)
Link: https://pubchem.ncbi.nlm.nih.gov/compound/1598
Set type: drug perturbation
Association: gene-drug perturbation associations by differential expression of gene following drug perturbation
Measurement: gene expression by RNA-seq

Increased expression (377):
MT1E, MT2A, UPP1, ATF4, JUN, EIF1, STMN4, VGF, IL18, GSTP1, DHRS2, RPS18, MYL12A, TMBIM6, CD63, AIMP2, NANS, BLVRB, FRG2C, TIMP1, RAB32, TMEM205, AVPI1, SLC3A2, GADD45A,
VIM, COX6A1, TUBA1C, ATP5MC3, FOXD1, PFDN2, TRIB3, SNRPD2, YWHAB, NXT1, DUSP12, CCL20, MYC, RPL8, SLC25A21, CHAC1, CDC20, FRG2, PFN1, HNRNPF, PPP3CA, DYNLL2, NUPR1, MT1X, RPL38,
CSRP1, RPL7A, FLNC, CCN2, RSL24D1, DCBLD2, XAGE1A, DDIT4, PTX3, CXCL8, NOP16, ATG101, CCDC85B, LARP6, SNAPC1, UQCRH, RACK1, UBE2QL1, ISG15, CEBPB, TXNL4B, RNASE1, KCNG1, TUBA1A, RPS10,
TMPRSS9, NOSIP, CDC42EP1, RPLP2, CYCS, SERP1, CLIC1, IER3, RPLP1, IRGM, EIF4EBP1, EMC6, AURKAIP1, UCK2, RHOB, ERVK3-1, TNFRSF12A, RAB10, COMMD5, BUD31, RPS2, RHOC, NDUFB9, NCAM1, IER2,
RPS15, RPL36, ID1, NUDT5, PSMA7, FOSL2, YBX1, SLC1A5, PSMB3, CNPY2, INSL4, LGALS3, EBNA1BP2, BIRC3, PPM1J, AKR1B1, ZNF749, EIF3K, CRYM, PSMB9, NQO1, RPL18, MID1IP1, LURAP1L, RNASEH2A,
ETV5, HLA-B, MPC1, MYL12B, UBALD2, FAM168B, PSME2, FAHD2A, SLC6A8, PDRG1, SNU13, MPC2, PPY, MAD2L1BP, YKT6, UBE2D3, POP7, ATP6V0B, TOR1AIP2, MAFF, NMNAT2, TUBA3E, CIAO2B, TFPT, MRPL41,
POLR3C, OCIAD2, PKIG, TGIF1, SF3B5, RND3, NR4A3, MRPL13, EMILIN2, TMSB10, SESN2, TRAF1, TWNK, TXNRD1, PSMA5, SOX4, FTL, PYURF, OSER1, PHC2, SERTAD1, RPL15, MAP2K3, BRD2, CACHD1,
TP53RK, DCUN1D5, TMEM14B, MAP7D1, TMEM255B, NGF, MPLKIP, MTSS1, RANGRF, PDCD5, HEXIM1, MT1H, RPS5, TTC9B, S100A6, ZMAT5, ELOC, PPP1R35, TOMM5, NNMT, SLC7A11, KRT34, CEBPG, TCHH, EXOSC4,
TIGD7, BAK1, AEN, CDPF1, PSPH, PMEL, PIGBOS1, TSC22D4, PLAUR, BMP2, PTRH2, CORO7-PAM16, TXNIP, HRK, TSPAN7, SERF2, MAFG, FGFR1, EEF1D, ARID5A, PEA15, MPZL1, PCID2, BLVRA, LGALS1,
LSM10, SDC4, RPL28, CNPY1, TRAPPC4, CMC1, RFPL4A, PHLDA3, ITGA1, NELL2, FOXJ2, RAB24, CLDN1, OBSL1, C1orf54, MED10, MAPT, STUB1, RCOR2, NDUFC2, RPL26, IL32, ARHGEF2, SYT5, REEP5,
NME1, PIKFYVE, DAXX, PFDN6, BEX2, RPL9, MYEOV, NR0B1, LUZP1, CNIH4, ID3, PRPH2, NEFL, SMOX, TMEM115, ELOB, CDKN3, AAMDC, RBCK1, RAB39B, GFOD1, TCEAL7, DRAP1, EMC8, NEGR1,
FJX1, BOLA2B, NOL7, TSC22D1, HBEGF, SHB, TRAF4, RRAS, PSMG4, STX11, CDR2L, NMRK1, EIF3M, GDAP1L1, MCL1, RPS8, FAM107B, ID4, DDAH2, SLC25A19, ARRDC4, PHB2, OGA, MALSU1, UFD1,
ANTKMT, BCAS4, TAF7, MTHFD2, CKMT1A, SLC18A3, SACK1G, NRBP1, COX4I1, PRDX5, RPL19, FGF21, ALKBH2, MDH2, NFKBIA, SELENOS, MGST3, MTLN, OGFRL1, CITED2, EMC3, CYSTM1, IER5, EIF6, CKS2,
PIP5K1A, TXNDC17, GLRX, LDHB, SYP, VEGFA, G0S2, KPNA2, PELO, RHOG, LIMA1, CDCA5, TPT1, PITX1, ARF6, GDF15, CCNB1, UBL5, FRMD6, PQBP1, TXNL4A, POMP, CCDC51, CBR1, PSMD14,
PCNA, PIM3, SMIM12, TXNL1, TMEM14C, RPSA, SAP18, PTPRF, SPTBN1, CBX6, LEPROTL1, PCK2, FTCD, CMC2, SLC52A2, NFKBIE, ERRFI1, GALNT18, ASNS, RPL10A, SAP30, TIFA, SMIM3, PITX3, ORMDL3,
DPM3, SCO2

Decreased expression (466):
TPM1, KRT75, S100A2, TAGLN, ERG28, EDN2, GPC1, C19orf33, CLPTM1L, C1orf198, RBM3, TUBB, STMN1, COMMD4, AP1M2, MCM5, CENPM, TGM2, PDLIM1, TK1, KRT8, SCD, SMARCB1, MYL2, KRT17,
RBP1, PRDX1, RRM2, SUMO2, VPS72, TNNI3, MCM3, SERPINH1, GPX1, RNF138, GSDMD, UNC13D, DTYMK, FADS2, UBB, BIRC5, TMSB4X, PTOV1, TNNT2, SLC12A7, PMF1-BGLAP, PCYT2, MED16, KRT18, CAPNS1,
DHCR7, MFAP2, CLTA, TGFB1I1, LMBR1, YDJC, HSPA1A, FASN, CALB2, TRAPPC1, PEF1, FDFT1, PCBD1, PSMB5, GINS2, CDK4, MRPL30, QPRT, LAGE3, UCP2, LAMTOR4, MAGED1, DPP3, CXCL14, CALR,
HDGFL2, RTF2, PHPT1, UQCC2, SREBF2, FRMD5, ADI1, RBM14-RBM4, SNX17, FUS, TMED9, XRCC6, FAAP20, AKR7A2, PCLO, HAPLN1, CSDE1, PHF19, KHDRBS1, NUDT16L1, C6orf15, ANXA8L1, LRPAP1, DHRS4, LAMA5,
TXNRD2, TFDP1, TBCD, RNASEH1, PARVA, TYMS, NDUFAF8, MXD3, HIGD2A, C12orf57, USP5, CAVIN1, SPG21, DNLZ, RAB43, MED25, SF3A1, LOXL4, FIS1, DBNL, MMP2, CPA4, TNNT1, RASSF7, MUSK,
MARCKSL1, CNPY4, C5orf46, COX8A, GNPDA1, HDGF, GSTM4, MVD, DMAC2, ANXA2, KLK6, PFKL, ARPC1B, CORO1B, TCF25, LSM7, SLPI, THOC6, LOC112694756, MYL6, NCAPH2, TMEM97, FCGRT, HAPLN3, HSPB1,
FOXS1, PCLAF, PTGES2, RASA4B, MCM6, MBOAT7, CHCHD5, NAP1L1, RAB34, SACK1H, DNAJB1, LRIG1, CRYAB, PKM, FPGS, EIF5AL1, NME4, TACC3, FSTL1, VPS51, LGALS3BP, WNT5B, C1orf53, CNN2, PPP1R13L,
LMF2, THY1, RCC1L, NT5C, MCRS1, MYL9, HDAC5, YWHAE, WDR13, TPI1, MCM7, CCT7, CD151, APOBEC3B, COL16A1, SLC25A1, SARS2, UQCR10, MRPS7, GAS6, MOV10, IPO4, MSMO1, STRA6, LOXL1,
ECH1, HSP90AB1, TAX1BP3, GNAS, ATP6AP1, DNAJC8, WFS1, PPP2R1A, NRM, DCTN2, EEF1A2, NEK6, EMC10, HDLBP, PTRHD1, PGM1, SHKBP1, ARPC1A, NUDT8, SAFB, SMARCD1, SF3B4, PDZD2, POLD1, RAB8A,
NUCKS1, BRK1, NIPSNAP1, DNMT1, MAB21L4, SHISA5, AP1M1, KCNMA1, SMIM29, RNF103-CHMP3, CCNE1, EIF4B, NADSYN1, INTS1, STIP1, TINAGL1, CCDC80, DYSF, VPS35L, DEF8, EPS8L2, COMTD1, DHCR24, CCDC9B, RRP7A,
BAG6, MMAB, HSPA8, UBC, GTPBP6, CHMP6, ZDHHC12, ACOD1, AP2A1, POLR2E, SEMA3B, DNPH1, PPP1CA, TMED4, FUOM, HRCT1, SSNA1, IDH2, COMMD7, TMEM120A, NDUFA10, ALDH16A1, MRPL23, MTHFD1, SNRNP70,
ITGAE, MED24, ANXA6, ARF5, SOAT2, AP4M1, NPLOC4, OLFML3, DEPP1, ARPC4-TTLL3, TLN1, GPS1, AP2S1, KDELR3, PCSK7, FDXR, TP53I3, SCARA3, MVP, NAP1L4, MLST8, ALPP, TPM2, KRT81, TCP11L1,
BRD3OS, FN3KRP, PDIA6, FAM50A, TCF19, RHOA, UNG, CTDSPL, HNRNPK, BIK, PGP, SNRPB, NHP2, ALDH3B1, PNKP, NUDT14, FEN1, PRPF8, SQSTM1, PSMD13, RPN1, ILF3, CSTB, CISD3, E2F1,
PXMP4, RTL8C, RBFA, PTBP1, PHGDH, SFPQ, PPP1R7, MVK, TMEM106C, FAAP100, C22orf39, CNPY3, THOP1, CLDN4, NES, TGM1, VEGFB, CNN3, WDR18, POLR1A, PEBP1, KCNJ3, SCRN2, PPIE, NT5C3B,
SLC12A4, MRPS18B, TMED1, SPTB, COL1A1, NAGLU, IRAK1, PINK1, CSK, MIMS2, MTG1, PDK2, TEDC1, ANAPC15, PPDPF, TBCB, ALPL, TOM1, SDC3, UFC1, MICOS13, BCKDHA, MPRIP, PGAM4, PYCR3,
RFC2, FUCA2, HNRNPD, TAC4, MAN1B1, ASPSCR1, RNF187, MDK, SPARC, NELFCD, AURKB, PHLDB1, SLC2A4RG, IDH3G, ATP6V0D1, WDR1, DNAJC5, ATP6V1E1, MMP23B, MAP4K2, IGFBP5, REXO2, PMM1, SH3BGRL3, CHTF18,
MRGBP, TXN2, RANBP3, RABGGTA, AEBP1, ST13, SSH3, BCAR1, MSRB1, GALK1, ANAPC16, MYO1E, DYNLRB1, STEAP3, AKAP8L, LCTL, MAGED4B, SMPD1, CCDC102A, HSP90AA1, TMEM98, CCS, DNAJA1, CDA, SLC25A10,
RNF5, ATP6V0C, MRPL14, PLSCR3, NUTF2, ATN1, OGFOD3, TRPC4AP, CNDP2, ALOX5, ITGB4, ATAD3B, POTEF, BMP4, INSIG1, BCKDK, UBA1, EIF3B, SLC39A13, NDUFA9, RPL27A, RAD9A, DDX41, CLPP, MAPKAP1,
GKN1, UBE2C, MICU1, SMARCA4, NDST1, NAT14, EPN1, EXOC3, VPS28, ELAVL1, NCKIPSD, BRAT1, DHRS4L2, GADD45B, FKBP1A, PIP4K2C
